Organism: Homo sapiens
Source: Enrichr library L1000 Kinase and GPCR Perturbations
Set type: genes differentially expressed after knockdown, knockout, mutation or overexpression of the named gene
Resource: https://clue.io/

Up-regulated or higher (300):
ZNF571, AGMAT, SCAND2P, PRKCE, CDHR5, ZNF3, RAB11FIP3, CCDC134, SLC35F6, FOXO4, ECH1, AKAP13, CALU, KIF5A, NLK, CFAP74, GRK1, TCP10L, NR6A1, FOXA2, ZKSCAN3, ZSWIM1, PDE3A, NFYA, POMT2,
ZNF79, ALPI, PRAF2, HNRNPA3P1, TACR1, ZNF669, MDM4, NDUFAF5, RAPSN, PLA2R1, PRO2964, ZHX3, FCGR1BP, LAGE3, LRTM1, SLC9A3, SLC38A7, GPT, RPS6KA6, ADAM30, PTPRJ, SLC25A30, GOLGA8G, ADRA1A, NF1,
BMP15, SLC19A4P, ACR, MPL, HSF2BP, SLC34A1, TAOK2, CEBPD, PLEKHS1, HMGA2, VPS53, SLC39A9, LRP1, GFM1, BBS9, HTR3B, KCNA1, GPR45, KRTAP4-7, PVT1, KIAA0087, CAV3, SYT13, PER2, BTBD7,
CLCN2, FOXN3-AS2, DSTYK, SLC24A2, TRIP11, FZD9, CCKAR, KIAA0509, DKFZP434C153, RNF8, HFE, AKIRIN2-AS1, MISP, TRBC2, ZNF287, TRIM23, DCAF13, SLC35F5, AFF2, PRO2012, IFIH1, PDCD1LG2, OR1G1, FBXO22, DNPH1,
RPS2P45, SLCO1C1, PCNX2, RNF122, PMS2P4, MKRN3, GIPR, TAS2R16, KCNJ10, ETV1, FMO6P, CHD2, PPBPP2, PREX2, MTMR10, HTN3, SPATA1, C13ORF41, KCNJ5, IL12A, VPS50, EMX1, APOO, RPS28, SLC22A13,
QPCTL, EPM2A, CNTNAP3B, ZNF764, SNX13, ZNF473, ZNF460, CDH15, EXOG, EDA, OR10H2, AGAP2, ADAMTSL4, EXOC6B, LOC100508797, MAGEL2, KMT2D, ST7, OLAH, ACBD4, NSUN7, ATF6B, PARD6B, ZMYM5, TAAR5,
ALK, LOC100131532, AVP, LCT, MLLT11, IFNA21, IKZF1, H3C6, PDE4D, OR7A17, ZNF197, KLHL18, ULBP1, FBXL8, ZNF8, SEMA7A, SMR3A, RNF185, PPIL6, PPP4R2, SIGLEC8, PIN4, DTNB, HCFC1, HCRTR1,
PYHIN1, CNOT4, CHRM2, FKBP4, A4GNT, HIF3A, LIG3, OR3A2, RAB27B, APEX2, SARDH, AVIL, EYA3, ARL4D, UBASH3A, IFNA2, CABP5, RBM26, ECD, DOCK5, C14orf93, MTHFD2, STXBP5L, GRIK3, CDC14A,
WDR25, PACC1, TADA2A, CRHR2, DIAPH2-AS1, NUCB2, FLJ11292, CHMP1B, LMO7, LARGE1, OR2H1, CNKSR2, ALX3, ABO, KRT83, SMR3B, GCNT4, TBC1D2B, NEUROG3, ZXDB, CHRNE, DNAH2, NUP188, ZNF510, ASB7,
KRTAP2-4, OTUD4, CYP2B6, PSMD1, INVS, BIN3-IT1, RPL24, SND1-IT1, GABRA6, RPL32, OXSR1, KCNK15, LY9, ANO10, KLHL35, OR10H3, PHLPP1, C2CD2L, RNF121, DHRS7, MIA2, FLJ20712, RFX3, BSN, SLIT1,
ZNF614, PPARD, RNPS1, GABARAPL3, MED27, B4GALT7, GPR31, TTLL5, COL8A1, SEC24D, OR7A10, PKDREJ, KIR3DX1, ASCL3, UNC13A, PKNOX2, VASH2, ERBB3, NAALADL1, IQSEC2, ZNF550, ABL2, FN3K, RPL23A, GABRQ,
RPL7A, GPR75, NEURL1, CEP41, CCDC9, TAS2R3, PART1, ZBTB14, RPS24, ADPRH, AAK1, TMOD2, CYP2A13, ZNF407, DHDDS, CAMK2A, GPR107, PHOX2A, PORCN, DNAAF8, SEMA3D, RPL13A, ZNF225, RAVER2, HDAC11

Down-regulated or lower (300):
ARSD, RXFP3, RPLP0, AIMP1, AOC4P, ADD1, FHIP2B, FGF8, S100A6, GPR50, GRID2, PRDM11, SDC1, CAST, IL17A, CDK20, TMSB10, RORB, ANAPC13, AKAP8L, PPY2P, NUBP1, RPUSD2, SBF1, DPY19L1P1,
RPL19, HCN2, ACTB, RAP1GAP, XYLT2, JPT2, HYDIN, PPP2R5A, KLF8, TBL1Y, MTHFR, LGALS4, MLL4, NRF1, USH2A, TOP3B, WASHC5, MCMBP, NCAPH2, LPGAT1, RBMY2FP, AMOT, SPAG11A, POU3F4, KIAA0408,
RNF2, MIF, USP33, LOC1720, MATR3, TTTY14, SPART, CD44, TEX10, RNF31, HEXA-AS1, ARHGAP1, CPNE7, PLOD3, HTT, SCNN1G, INSRR, IRX4, AMELX, SLC5A7, CABP2, MTMR1, PRAMEF11, MTNR1A, TUBGCP4,
CLN8, GGA2, MEIS2, ZNF335, TAS2R7, FOXE3, RPL10, ADCYAP1R1, HOXD9, NEUROD4, S100A5, UCP3, OR7E24, TIAL1, TRAPPC8, TECTA, TGFB1, DR1, PPP1R2C, RFX1, HDAC2, CA5A, FLRT1, CRYBB2, TBX10,
SLC25A6, TRPM3, THOP1, USP24, ADCK2, OCLM, HTR4, TRIM46, TRMT9B, RGS14, TMEM222, ATXN7L1, MAPK9, TROAP, DHX30, DRD3, IRGC, CHMP4A, HS3ST3B1, GRM8, F2RL3, IQCE, ADCY8, LRRN2, ASIP,
MYH15, TLE6, KPNA1, POLR1E, TIPARP, IL9, FGF16, SMAD9, FBXO21, GNGT1, ASMT, SNX4, SEC24B, IL4, TAF1, LRPAP1, ARR3, BLTP3B, ETV3, DNTTIP2, IKBKG, DCC, FGF23, CNBP, TEX41,
RNF126, TRADD, DCLK2, SPR, APPBP2, PGAM1, CCNA2, GATA2, ZNF839, OR7C1, NEUROD2, EIF4G2, SYNJ2, DRD2, VIPR2, TAL1, TEX15, GDNF, AVPR1B, LILRA3, PCDHA2, CAP1, ZC3H7B, PRMT7, LY6G6E,
NIT1, PRKN, RNH1, SCLY, ZIC4, HOXD13, MCM3AP, GPX5, LDLRAD4, AFG2B, EP400, KCNB1, HCRTR2, PLA2G2E, OR10C1, DDO, PCDHGC3, MIR600HG, ILK, CDX4, CACNA1G, NUDC, TARBP1, KHDRBS1, RIPOR1,
LRIT1, SNRNP27, CRACDL, AURKA, EPN3, ZNF41, UPK3A, LCMT2, MAP1LC3C, DDX51, BRCA1, CYB5R4, RAD51, CD320, MCF2, CRYGC, AZGP1P1, CDKL5, FAM66D, ADRB1, CLK3, HCRT, RND3, HSF4, CSF2RA,
MFAP3L, CDT1, KRT19P2, IP6K1, HIF1AN, H4C13, IL3, SCGB1D2, IL9R, CDKL2, SMC4, GNRH1, DNM2, PBOV1, LOC400084, ADRA1D, OR2B6, RPL21, STEEP1, CDH7, FARP2, ZNF292, PIDD1, LAMA1, ST8SIA2,
LINC00474, STMN4, DDAH1, PPP2R5C, MYCN, CDK9, CEBPE, GLRX3, TUBG2, XKR8, COG7, VARS1, RPL41, LARP7, SCTR, ZFTRAF1, PTPN1, SLC18A3, MMP17, CUL3, GRIK4, STXBP2, H4C7, BRF1, SPOP,
PSME1, PPP1R12A, STMN3, NACA4P, PRMT2, HAP1, ZZZ3, CIRBP, ATXN2L, SLC38A1, CHAT, TAB1, RPL30, CCNI, KIF2A, FAM90A1, ATP6V1D, CTRC, RAB2A, G6PC2, CYP7B1, MEST, NOVA2, MAGIX, NCOA2

Gene list: P2RY2 knockdown 96h HT29
